Gene list: naloxone-1924
Species: Homo sapiens
Database: Harmonizome dataset CMAP Signatures of Differentially Expressed Genes for Small Molecules
Set type: small molecule perturbation
Association: gene-small molecule associations by differential expression of gene following small molecule perturbation
Measurement: gene expression by microarray

Increased expression (99):
- DENND2A (DENN domain containing 2A)
- THG1L (tRNA-histidine guanylyltransferase 1 like)
- FAF2 (Fas associated factor family member 2)
- MAD1L1 (mitotic arrest deficient 1 like 1)
- CYP2E1 (cytochrome P450 family 2 subfamily E member 1)
- ESRRA (estrogen related receptor alpha)
- HEY1 (hes related family bHLH transcription factor with YRPW motif 1)
- TRA2A (transformer 2 alpha homolog)
- ZNF747 (zinc finger protein 747)
- CCDC85C (coiled-coil domain containing 85C)
- RPS21 (ribosomal protein S21)
- ERCC2 (ERCC excision repair 2, TFIIH core complex helicase subunit)
- SF3A2 (splicing factor 3a subunit 2)
- CBX6 (chromobox 6)
- ABCC3 (ATP binding cassette subfamily C member 3)
- BDH1 (3-hydroxybutyrate dehydrogenase 1)
- USP5 (ubiquitin specific peptidase 5)
- DAXX (death domain associated protein)
- CYBC1 (cytochrome b-245 chaperone 1)
- TOE1 (target of EGR1, exonuclease)
- THBS3 (thrombospondin 3)
- PDK2 (pyruvate dehydrogenase kinase 2)
- SMARCA4 (SWI/SNF related BAF chromatin remodeling complex subunit ATPase 4)
- MZF1 (myeloid zinc finger 1)
- POLR2B (RNA polymerase II subunit B)
- IKZF1 (IKAROS family zinc finger 1)
- CACNB1 (calcium voltage-gated channel auxiliary subunit beta 1)
- KLHL24 (kelch like family member 24)
- PODXL (podocalyxin like)
- SEC14L1 (SEC14 like lipid binding 1)
- TRIM29 (tripartite motif containing 29)
- LPP (LIM domain containing preferred translocation partner in lipoma)
- GAA (alpha glucosidase)
- PCSK7 (proprotein convertase subtilisin/kexin type 7)
- BCL9 (BCL9 transcription coactivator)
- IGKV1D-13 (immunoglobulin kappa variable 1D-13)
- SIRT6 (sirtuin 6)
- NOTCH1 (notch receptor 1)
- PPIL2 (peptidylprolyl isomerase like 2)
- PLPPR2 (phospholipid phosphatase related 2)
- NUDT11 (nudix hydrolase 11)
- ARIH2 (ariadne RBR E3 ubiquitin protein ligase 2)
- COPS7B (COP9 signalosome subunit 7B)
- STIMATE (STIM activating enhancer)
- PHKG2 (phosphorylase kinase catalytic subunit gamma 2)
- NKX3-1 (NK3 homeobox 1)
- MAST3 (microtubule associated serine/threonine kinase 3)
- MYO9B (myosin IXB)
- LRRC20 (leucine rich repeat containing 20)
- PBXIP1 (PBX homeobox interacting protein 1)
- CPT2 (carnitine palmitoyltransferase 2)
- KPNA6 (karyopherin subunit alpha 6)
- SEC23A (SEC23 homolog A, COPII component)
- MICALL1 (MICAL like 1)
- ZBTB20 (zinc finger and BTB domain containing 20)
- ANK2 (ankyrin 2)
- SLC19A1 (solute carrier family 19 member 1)
- LITAF (lipopolysaccharide induced TNF factor)
- PLCE1 (phospholipase C epsilon 1)
- RPL3 (ribosomal protein L3)
- TMCO6 (transmembrane and coiled-coil domains 6)
- SUGP1 (SURP and G-patch domain containing 1)
- CDH2 (cadherin 2)
- KRT38 (keratin 38)
- SNAPC2 (small nuclear RNA activating complex polypeptide 2)
- GAS6 (growth arrest specific 6)
- TTLL4 (tubulin tyrosine ligase like 4)
- SAMHD1 (SAM and HD domain containing deoxynucleoside triphosphate triphosphohydrolase 1)
- ARFGEF1 (ARF guanine nucleotide exchange factor 1)
- PRKD2 (protein kinase D2)
- WSCD1 (WSC domain sialate O sulfotransferase 1)
- NRP2 (neuropilin 2)
- ANKZF1 (ankyrin repeat and zinc finger peptidyl tRNA hydrolase 1)
- TMEM161A (transmembrane protein 161A)
- ADAM8 (ADAM metallopeptidase domain 8)
- WHR1 (winged helix repair factor 1)
- PLCD1 (phospholipase C delta 1)
- IL13RA1 (interleukin 13 receptor subunit alpha 1)
- ZNF432 (zinc finger protein 432)
- AFF1 (ALF transcription elongation factor 1)
- PECR (peroxisomal trans-2-enoyl-CoA reductase)
- TMEM120B (transmembrane protein 120B)
- ZZEF1 (zinc finger ZZ-type and EF-hand domain containing 1)
- ENDOG (endonuclease G)
- HP1BP3 (heterochromatin protein 1 binding protein 3)
- MAST2 (microtubule associated serine/threonine kinase 2)
- ATG12 (autophagy related 12)
- TJAP1 (tight junction associated protein 1)
- SFTPB (surfactant protein B)
- HOXB13 (homeobox B13)
- SLC31A1 (solute carrier family 31 member 1)
- FADS2 (fatty acid desaturase 2)
- ACAN (aggrecan)
- B3GALT4 (beta-1,3-galactosyltransferase 4)
- FARS2 (phenylalanyl-tRNA synthetase 2, mitochondrial)
- ARHGAP45 (Rho GTPase activating protein 45)
- SURF1 (SURF1 cytochrome c oxidase assembly factor)
- KLHL3 (kelch like family member 3)
- HOMER2 (homer scaffold protein 2)

Decreased expression (100):
SCAMP5 SCMH1 PRELID3B RB1CC1 GLB1L2 CLDND1 SMAP1 SMS STK39 WASF1 ARFGAP3 CCDC25 SPRY1 CTNNAL1 KCTD3 SLC2A10 ZBTB11 ZNF217 EXOC5 WDR44 CHUK UFM1 MINDY3 CDC73 EMC2
ACAP2 RPL23AP32 TVP23B RNF38 TRMT13 DPYD CDC42BPB NT5E PARP6 EGLN1 C2CD5 CPOX FOXA1 DSN1 PIGA CHORDC1 SDHAF3 DECR2 DCK SLC35A5 FZD6 SAR1B RAD51AP1 MAGT1 RPS6KA3
SLC50A1 PCNX4 AIRIM LRIF1 MYNN MUL1 LYRM2 BAP1 INTS14 RPRD1A PPP1R9A UBA5 CD53 TRMT2B C1QTNF1 MAP4K3 TOP2B LRCH3 ZNF195 IFNA17 FPGT ERO1A NIP7 DENND1B ZNF580
RPAP3 FAR2 RNF144A ARHGAP5 HSD17B11 FAM53B KIAA0894 KIF20B PLSCR1 COMMD10 ECT2 GOLPH3 CSGALNACT2 ERBIN DAPP1 ATP8B1 CCNP APPL1 PAK1IP1 UBA2 NRSN2 NOD1 EIF1B ZNF354A DEAF1
